Gene set: CPC013 VCAP 6H-s1362-10.0
Species: Homo sapiens
Database: Enrichr library LINCS L1000 Chem Pert
Set type: genes differentially expressed after treatment with a drug or compound
Resource: https://clue.io/

Up-regulated or higher (9):
AAGAB, ASPN, BHMT2, CASKIN2, CHIC2, CHKB, DENR, DNAH3, FAM184A

Down-regulated or lower (36):
ABCD3, ALDH3A1, APOF, BDH2, DLEC1, DTNA, HSPG2, IFNA14, IKBKE, IL12A, IL17RC, INPP5D, ITCH, KCNQ2, KDM6A, KIF15, KIR3DL1, LGR4, MVB12B, NFKBIE, NPAS2, NR4A3, NRG1, OR10J1, PPFIBP2,
PPIA, PRAMEF11, PRAMEF12, PTPN21, SMYD3, TADA3, TANK, ZNF783, ZNF79, ZNHIT2, ZNHIT6
